Set: MGS800 Murine age16wk quad high fat diet v WT GSE8524
Species: Mus musculus
Database: Enrichr library SysMyo Muscle Gene Sets
Study: GSE8524
Set type: genes differentially expressed in disease samples or models against controls
Resource: http://sys-myo.rhcloud.com/

Down-regulated or lower (204):
Acly, Fasn, Retn, Bcap31, Skap2, Htatip2, Adrb3, Cfd, Plin4, Deptor, Acsm3, Tbx1, Sfxn1, Acsl3, Arxes1, Tmem43, Hsd17b12, Piezo1, Enpep, Acaca, Cd302, Scd2, Pparg, Plekha2, Slc36a2,
H2-Ab1, Apmap, Pnp, Ca5b, Arl6ip1, Twist1, Ifi27, Nudt4, Ptp4a1, Fap, Mrap, Ak2, Cyp1b1, Tcn2, Plaat3, Polk, Rmdn3, Il1r2, Bscl2, Elovl5, Tmem37, Dgat1, Mmd, Adh1, Apoc1,
Sult1a1, Stk17b, Pgd, Slc25a1, Slc24a3, Smoc1, Tph1, Rarres2, Gpx1, Glul, Ces1d, Cfp, Sod3, Pon3, Supt3, Grn, Rasa3, Serpina3n, Aco1, Adig, Fam13a, Bkgd, Prkar2b, Dkk3, Il12a,
Gys2, Tspo, Ctsb, Hcar2, Echdc1, H2-D1, Apoe, Hcar1, Svep1, Lpin1, Taldo1, Ms4a4d, Tmem106a, Cebpa, Gpx8, Katnal2, Sfrp2, Acaa1b, Pex13, Elovl6, Mpp1, Kcng4, Elmod2, Cd74, Nrg4,
Ltc4s, Cox6a1, Slc1a3, Pcx, C1qa, Rgs2, Tinag, Plac8, Fah, Iah1, Msrb1, G6pdx, Cyb5a, Gstz1, Pde3b, Aldh1a7, Selenop, Hp, Lgals3bp, Nsdhl, Csad, Pygl, Rgcc, Tkt, Lgals12,
Asns, Orm1, Por, Rbp4, Pepd, Dram1, Fmo1, Prxl2a, Bmp5, Clmb, Ppp2r1b, Fabp4, Tmem120a, Adissp, 1700001O22Rik, Laptm4b, Slc25a10, Slc1a5, Ces1f, Acp5, L3hypdh, Arxes2, Kcnj12, Ctsd, Hsd11b1,
Cd82, Cidea, Pnpla2, Fgl2, Cp, Ifi27l2a, Adipoq, H2-K1, Cd24a, Cdo1, Igf1, Aacs, Acat2, Smarca1, Xbp1, Chp1, Proca1, Odc1, Tmem45b, Parp3, Sigmar1, Thrsp, Plin2, Lipe, Snx10,
Prkra, Ctsz, Scd1, Trarg1, Ormdl3, Cyp2e1, Gga2, Cd163, Ighm, Pck1, Tmem120b, Steap4, Cst3, Cd1d1, Ripor2, Psat1, Nadk, Spg21, Npnt, Clec10a, Agpat2, Npc2, Tbx15, Cd14, H2-Q10,
Ppm1m, B2m, Cidec, Shox2
